Organism: Homo sapiens
Source: Enrichr library L1000 Kinase and GPCR Perturbations
Set type: genes differentially expressed after knockdown, knockout, mutation or overexpression of the named gene
Resource: https://clue.io/

Up-regulated or higher (300):
ABCC9, ACO2, ACR, ACVR1B, ADAM7, ADRA1A, AGGF1, AGTR2, ANGEL1, ANGEL2, APOL5, ARFGEF2, ARHGEF10, ARID5B, ARNT, ASIC3, ASMTL-AS1, ATG4B, ATP8A2, AVPR1A, B9D2, BABAM2, BAZ2B, BRD7P3, BRME1,
BRS3, BTBD18, BTRC, C2orf42, C5AR2, CABP5, CACNA1I, CACNG2, CBLB, CBLIF, CCDC70, CCDC71, CCR8, CD4, CD40LG, CDC14A, CDH6, CDK5R1, CDON, CHRM2, CIAO3, CLCN6, CLDN14, CLN3, CLOCK,
CNDP2, COMT, COQ7, CREBBP, CRHR1, CRISP1, CRYGB, CRYZ, CSNK1E, CSPP1, CTDSPL, CTF1, CTNS, DAGLA, DGCR5, DHRS7, DKKL1, DNAAF1, DNAJB14, DNAJC16, DNAL4, DOP1A, DTNB, DVL2, DXO,
ECH1, EDA, EDDM3B, EFNA5, ELF2, EMX1, ENTPD4, ERAP1, ERICH1, ESS2, ETF1, EXOC6B, EXTL1, FASLG, FBXO21, FBXO38, FEM1B, FEM1C, FLJ20712, FN3K, FOXD3, FOXN1, FOXO4, FRYL, GABARAPL3,
GABRQ, GCGR, GFM1, GFRA2, GIGYF2, GIPR, GLRX, GP9, GPR107, GPR135, GPR162, GRIN2B, GTPBP1, H2BC13, H4C7, HEXA, HLA-DRA, HMGXB4, HNF1B, HSD17B14, IFNW1, IGLV6-57, IKZF1, INPP5B, INTS14,
INTS3, JRK, KAT6A, KBTBD4, KCNA3, KCNAB3, KCND1, KDM4A, KDM4C, KDM8, KHDC4, KLHL20, KLHL28, KREMEN2, KRT35, KRT85, L3MBTL1, LARGE1, LDLRAD4, LIM2, LINC01587, LINC01711, LINC01963, LINC03124, LOC100093698,
LOC100129250, LOC257152, LOC339290, LOC729164, LRP2BP, LRRC36, LYPLA2, MAGEC3, MAN2B1, MAP2K5, MAPK4, MCOLN1, MED23, MIEF1, MLN, MPC2, MPPED1, MPV17, MSI1, MYO5A, NFKBIL1, NIPSNAP1, NPBWR2, NPHP4, NR2E1,
NR5A1, NRDE2, NSD3, NT5M, NYX, OR1F2P, OR2H1, OR3A2, OR3A3, OR7A10, OTOR, PABPC1, PAPOLG, PATZ1, PCBP3, PCDHA10, PDIA2, PHF20, PHF20L1, PI4KB, PIK3R2, PIWIL2, PLEKHM2, PLOD3, PLSCR2,
POU2F1, POU6F1, PPBPP2, PRDM8, PRLR, PROC, PRUNE1, PRX, PTGER1, PUM1, RAB11FIP2, RABEP2, RAI1, RAP1GAP, RB1CC1, RBM26, RBMXL2, RBP3, RNF34, ROBO4, RPL13A, RPL22, RPL3, RPL30, RPL34,
RPS13, RPS29, RPS4X, RSU1, S100A6, S1PR2, SEC24B, SERPINF2, SETD1A, SLC22A13, SLC24A2, SLC2A4, SLC35E2A, SLC49A3, SLC67A1-AS, SLC68A1, SLC6A2, SNRPC, SNTG2, SNX29, SOX4, SPINT3, SPOCK2, SPRED2, STAM,
STK38, SYNE2, TAOK2, TAPBP, TAS2R3, TBC1D22A, TCF20, TGS1, THOC5, TIGD6, TLE1, TMEM121, TMEM186, TP53BP1, TRAM2, TRGV5, TRIM62, TRPV5, TSKS, TTLL1, UBE3B, UBR5, UCN, USP22, USP7,
VAMP2, VAX2, VPS13B, VPS13C, VWA5A, VWA7, WDTC1, WNT7A, XCR1, XRCC6, YIPF6, YTHDC1, YTHDC2, ZBTB40, ZC4H2, ZFTRAF1, ZHX3, ZNF197, ZNF3, ZNF446, ZNF510, ZNF556, ZNF668, ZNF764, ZSCAN5A

Down-regulated or lower (300):
ADAMTS20, MBL1P, FRK, SMIM2, ELAC1, GTF2E2, OR52A1, NF1, DMC1, FGF8, PLAA, PDPR, SPAM1, TRIM48, GDNF, GBX2, DLX6, NAA35, LHCGR, IFNA5, ELOA2, VN1R1, SH2D3A, AURKA, TUB,
KIF21B, NOP16, LOC100507164, PKD1L1-AS1, TEX41, GNAI3, DLGAP2, SLC15A1, CD8B, SCNN1G, LRRC37BP1, EPHA1, GNL3LP1, RPS7, ATXN7L1, RFX3, AP1G2, TNNI3K, BTBD7, IL12A, LOC100134713, FANCA, RRP8, RPS3A, TFDP3,
H4C13, PRAMEF10, HTR5A, IFNA6, API5, DCHS2, CPLX2, INPP1, GPR50, FOXE3, HOXB3, OCLM, SMURF1, GRK2, AOC4P, FARS2, PRKAG2, DRAP1, MASP1, RPS6KA6, EIF5, GLP1R, PRDM9, GTF2A1, LCOR,
PBOV1, RHO, ADGRV1, ARSD, NUP188, DELEC1, OSM, PHEX, TBC1D29P, JMJD6, IRGC, KCNQ3, FZR1, PKMYT1, NUP85, CDKN2A, FAM76A, SCAND2P, ARMCX4, HTR2A, IREB2, GART, TTC22, INSL3, RPS14,
LMTK2, SMARCA4, AKAP5, LIMK1, PAX9, NPY2R, RPS15A, CCT8L2, TRMT9B, PCDHA2, GLRX2, LOC57399, PRKAA2, PSMC3IP, NPAS3, MKRN7P, DIAPH2-AS1, TNK2, EFR3B, MBD2, NCBP1, TRPC3, DLGAP1, CRK, PMCHL1,
LOC100130331, CD58, KRI1, SPTLC3, STUB1, DCAKD, GRIA3, TRBV10-2, HTR1D, GATA4, ULBP1, TEDAR, IFT25, KIR3DX1, SLC75A1, PKD2L2, CFAP70, GTF2A2, TRPM3, FAM13C, MTNR1B, PCDHGB6, LOC647070, HEATR3, MYO19,
GH2, GRM1, NOP14-AS1, EEF1B2, HS3ST3B1, BUB1, PTPN21, ALDOAP2, PREX2, FAM66D, TOP3A, CRYBA1, CYLC1, CEBPB, MYO7B, DTX2, RAD51, NCAPH, KLHL1, NDUFAF5, COX10, GRK4, RNF126P1, CDC6, MCM3AP,
PML, FLJ11292, CACNB1, DRD3, TIMELESS, BCO1, BCAP29, ERC2-IT1, S100A5, RPL27, UMPS, GOLGA6A, CSNK1G1, ITGB5, CABP2, MAP7D3, PRAMEF11, GAD2, LOC100131298, MCM3, MRPL20, RECQL5, CAMK2A, DOCK5, SLC5A7,
TMLHE, TECTA, LINC00328, ZNF79, TAAR3P, TRADD, RCE1, PLEKHH3, WSCD2, GYPE, PARP1, WDR55, OR7E24, DDX28, ERP44, SCIN, MAGIX, PIWIL1, ERC1, CDH20, PURG, OR12D2, TRIM15, GARNL3, MORC1,
AKIRIN2-AS1, HERC2P3, PWP2, DDR1-DT, ABCC8, LOC100130741, DHX34, OGG1, UNC5C, IFNA16, ANKMY1, BMP8A, COPS3, RBFA, NECTIN1, C14ORF56, SH3GL3, BICDL1, ZNF484, WNT16, ULK4, PAX3, KIF2C, EGR4, SLC39A9,
LPAR4, CMKLR1, DNAH3, GAN, CHRNB4, HNF4A, IFNA10, POP4, HTR1F, BIRC5, OR7C1, MRPS18C, TBCA, CASP10, CCDC144A, CENPO, AP4S1, ADD1, NPHP1, CHRNB3, AKAP6, DDX51, TLL1, WASHC5, OR5I1,
PLA2G2F, CNGB3, DGKE, DPY19L1P1, GINS3, EPB41L5, HCRT, PPEF2, SLC30A5, MMP16, CRYBG2, RUNX2, CHRNA10, TRPC5, GABRA3, POU3F2, USH2A, RARS2, KLF8, AURKC, FH, NFRKB, TNIP3, PRDM16, SLC25A30

Set: TEK knockdown 96h HT29
